CPC012 HT29 6H-BRD-K07023879-10.0
Homo sapiens, Enrichr library LINCS L1000 Chem Pert

Set type: genes differentially expressed after treatment with a drug or compound
Resource: https://clue.io/

Up-regulated or higher (13):
ADH5, AKR1C3, ANKRA2, ATP5F1E, CDH3, DUSP7, EPS15, ITM2B, KCNK5, LHCGR, NPHP4, USP22, XPNPEP1

Down-regulated or lower (19):
NPC1, ACOT7, ALG12, BZW1, PCLAF, CACNA1I, ATAD2, ERG28, CHD8, AFF1, GOSR1, ITCH, LHFPL6, ASS1, OR10J1, PPIL2, ZSWIM1, ARHGAP25, TCP10L
